Organism: Mus musculus
Source: Enrichr library Gene Perturbations from GEO
Set type: genes differentially expressed after knockdown, knockout, mutation or overexpression of the named gene
Resource: http://www.ncbi.nlm.nih.gov/geo/

Up-regulated or higher (304):
3110040N11Rik, 3110070M22Rik, 4833420G17Rik, 4930432F04Rik, 6030422H21Rik, 9130004J05Rik, 9630010G10Rik, Abcc3, Abhd12, Abhd15, Acy1, Ada, Adcy7, Adgre1, Adipor2, Adrb2, AF251705, AI447881, AI956758, Aif1, Alox5ap, Amz1, Ang, Aox3, Ap1s3,
Aqp1, Arhgap45, Arl4c, Arrb2, Arsk, Bank1, BC018473, BC035044, Bcl2a1d, Bco2, Bst1, Btk, C130098B18Rik, C1qa, C1qb, C1qc, C3ar1, Calhm6, Casp1, Cass4, Ccdc88b, Ccl3, Ccl6, Ccl9, Ccr1,
Cd14, Cd1d1, Cd33, Cd37, Cd48, Cd68, Cd79b, Cd84, Cd86, Cdh26, Cep152, Ciart, Clec4a2, Clec4a3, Clec5a, Cnr2, Coch, Col3a1, Col6a1, Col6a2, Coro1a, Coro2a, Csf1r, Csf2rb2, Csf3r,
Cx3cr1, Cyp26b1, Cyrib, Cysltr1, Cyth4, Daglb, Dapp1, Dbp, Ddn, Ddx3y, Dok3, Dtx4, E230029C05Rik, E330020D12Rik, Ear1, Ear12, Ebi3, Edn1, Eeig2, Eif2s3y, Emb, Eme2, Espl1, Eva1a, Fam107a,
Fam110a, Fam78a, Fcer1g, Fcgr1, Fcgr2b, Fcgr3, Fermt3, Fes, Fgd2, Fgfbp1, Fkbp5, Fyb1, Gcnt1, Glrp1, Glt28d2, Gm17066, Gm19935, Gm2137, Gm2629, Gm3579, Gm8096, Gna15, Golm1, Gp9, Gpc2,
Gpr183, Gpr34, Gpr65, Gsto1, H2-DMa, H2-DMb1, H2-Oa, Havcr2, Hck, Hcls1, Hddc3, Hebp1, Hk2, Hk3, Hmga2-ps1, Hnmt, Hpcal4, Hpgd, Hpgds, Hvcn1, Ifngr1, Igsf6, Il1rl2, Inpp5d, Irak2,
Itgam, Itgb2, Kazald1, Kcnk6, Klf15, Klhl42, Krtap28-13, Lacc1, Lair1, Lama1, Lgi4, Liph, LOC100048884, Lpin2, Lpxn, Lrmda, Lrrc3, Ltc4s, Lyn, Lypd1, Fez1, Man2b1, Marchf1, Mlxip, Mlxipl,
Moxd1, Mpeg1, Mpz, Ms4a6b, Ms4a6c, Ms4a6d, Mt3, Mtm1, Myo1g, Naip2, Naip5, Ncf1, Ncf4, Nckap1l, Nefh, Nfkbid, Nhlrc1, Npl, Nr1d1, Ear2, Nrsn1, Ntpcr, Oca2, Olfml2b, Otulinl,
P2ry12, P2ry13, P2ry6, Padi2, Pam, Pde3b, Pgcka1, Phyhd1, Pla2g15, Plac9, Plcl2, Pld4, Plek, Pmaip1, Pon3, Ppp1r1b, Ppp1r3e, Prg2, Ptgs1, Ptpn3, Rab20, Rab39a, Rasal3, Rasl2-9, Rassf5,
Rccd1, Rgcc, Rgs10, Rnase4, Rnase6, Rnf150, Rpgrip1, Rraga, Rsph3b, Rtn1, Sash3, Sdf2l1, Selplg, Sla, Serpina3n, Sft2d1, Sh3bp2, Siglech, Sirpa, Slc29a3, Slc2a5, Slc35f3, Slc37a2, Slc38a1, Slc46a1,
Slfn8, Smad6, Smpdl3b, Snca, Xdh, Spi1, Spint1, Ssh2, Stard13, Sting1, Sult1a1, Susd3, Tbc1d4, Tbxas1, Telo2, Tent5a, Tgfbi, Themis2, Tifab, Tlr1, Tlr13, Tlr6, Tlr7, Tmem119, Tmem161b,
Tmem254, Tmem267, Tmem86a, Tmprss11a, Tnfaip8l2, Tnfrsf13b, Tnfrsf17, Tppp, Trf, Trpv4, Ttc9, Tulp4, Tyrobp, Ugt1a10, Unc93b1, Upk1b, Vav1, Vsir, Was, Wdhd1, Xlr3b, Xlr4c, Zbtb8a, Zdhhc14, Zdhhc23,
Zfp52, Zfp932, Zfp945, Zfp994

Down-regulated or lower (296):
Prdm16, Synm, Ednra, Ocel1, Gucy1b1, Ccnb1ip1, Camk2g, Mamdc2, Or51e1, Grip2, Synpo2l, 2310058N22Rik, Grb7, Fam177a, G0s2, Rarres2, Cdc42ep3, Srl, Cacna1c, Dpp4, Gpr85, Cdh11, S1pr3, Nrip2, Zfp1006,
Cd248, Crlf1, Tmem87a, Actg2, Cbr2, Serpini1, B130021B11Rik, Tmem242, Ppp1r14a, Snord123, Myocd, H2-Q8, Ccdc3, Tgfb3, Rassf9, Gh, Slc2a10, Adamdec1, Dll4, Ddit4l, Sox6, Myh11, Nfkbiz, Notch3, Yipf4,
Mmp15, Klhl30, Xirp1, 2310076G05Rik, H3c14, Egflam, G530011O06Rik, Hlx, Pln, Synpo2, Nrarp, Akap6, Art3, Mmp17, Ccr6, Hmgcs2, Nr4a1, Sncg, 5033404E19Rik, Tppp3, Phlda3, Slc6a13, Tspyl5, Crispld2, 5430404G13Rik,
Paip1, Fam13a, Dnajc15, Wnt5b, Pcdh18, Mn1, Tpm2, Cdc42ep2, Slc22a3, Xist, Hhex, Nmnat2, Nxnl2, Kcnab1, Atp13a5, Ets1, Cga, Cck, Tmem182, Limd1, Esm1, Pard3, 2610300M13Rik, H2-T7, Lrrk1,
Hsph1, Eci1, Ephx3, Pcdhb9, Pygm, Ntf3, Serping1, Tox3, Stk25, Ermardl1, Klrd1, Hspa1a, Ppm1e, Cyp2f2, Ppp1r14c, 1110059G02Rik, Resp18, Tbx2, Gm11545, Lsamp, Rasl11b, Phlda1, Smim5, AI314604, Gprasp2,
F13a1, Ccn1, Trpc3, Ptges3l, Irx3, Ccdc160, Ppargc1b, A430081F14RIK, Mndal, Ggt1, Kcnmb1, Cacna1h, Morn4, Scg2, Fndc3c1, Tedc2, Higd1b, Myom1, Chga, Bcl3, Plxnb1, Kcne4, Olfml2a, Decr2, Scgb3a1,
Fam110b, Tbx18, Agtr1a, Prl, Ifitm1, Egr3, C030034I22Rik, Zfp9, Cmss1, Rbpms2, Pcdh19, P2ry14, Syce2, Foxs1, Gucy1a1, Inpp4b, 1700023H06Rik, Susd5, Leo1, Igf1r, Msra, Rasl12, H2-Q6, Cpxm2, Kcna5,
Dedd2, Alx1, Cnot7, Rgs7bp, Rab4a, Enpep, Plce1, Cap2, Gm13889, Fzd2, Vstm4, Nts, Dynlt1a, Samd12, Dusp8, Cdkn2b, Cnn1, Clec10a, Asb5, Irag1, Tagln, Dmp1, Arid5a, Hrc, Cytl1,
Adamtsl1, Csrp1, Slc7a3, Susd2, Zfp429, Ces1d, C1qtnf7, Gpr20, Aoc3, Tesc, AW011738, C1ra, Fam174b, Nsmce3, Pgf, Aspn, Palld, Gypc, Mxra7, Slc4a3, Ehd3, Ing3, Asb2, Slc22a2, Plxnd1,
Hspb2, Parm1, Smarcd3, Atf3, Lmod1, Kctd15, Chgb, Scn4b, 1200015M12Rik, Pdgfrl, Rrad, Errfi1, Fgl2, H2-Q7, Clec7a, Nexn, Gprc5c, Myl9, Hdac11, Hspa1b, Itga7, Tnfrsf25, Prickle2, Gm11627, Akr1b8,
Dgkg, Rgs6, Mtrex, Fgf1, Cspg4, Flna, Pwwp3b, Ifi211, Map7d2, Casq2, Erdr1x, Supt16, Pcdhb7, Zfp874a, Setmar, Dleu7, Fshb, Coxfa4l2, Cyp2e1, Ndufaf2, Cxcl1, Trp53i11, Gm11783, Arhgef25, Ano1,
Stum, Ldb3, Ppp1r15a, Nr4a2, C1s1, Pomc, Rab40b, Pcdhb3, D9Ertd720e, Irs1, Ace2, Pde5a, Gabra2, Crtc3, Mmp2, Aldh1l2, Hadha, Adamts1, Hey2, Ifi204, Aldh1a7

Set: Notch3 KO mouse GSE55203 sample 2648
Study: GSE55203
